Gene list: Methyl Salicylate-444 mg/kg in Corn Oil-Rat-Kidney-3d
Species: Rattus norvegicus
Database: Enrichr library DrugMatrix
Set type: genes differentially expressed in rat or human cells and tissues after a compound
Resource: https://ntp.niehs.nih.gov/drugmatrix/

Up-regulated or higher (290):
Tln2, Abcb10, Acaa1b, Uqcc2, Rab2b, Pts, Gstt3, Wdr12, Sert1, Rbpms2, Hspa5, Ldha, RGD1561181, Acadl, Sik1, Ppp1r1b, Ndufb11, Eif5, Decr1, Rnf128, Rtl8a, Gnmt, Mal2, Flna, Nptxr,
Arid2, Anapc5, Tnfrsf12a, Eef1b2, Plec, Nnt, Tmem252, Egf, Psmd3, Kmt2b, Serpina3c, Klf9, Acta2, Hmga2, Gbe1, Cth, Arhgap27, Baat, Mrpl28, Csde1, Fxyd2, Per1, Sertad1, Ifrd1, Slc25a33,
Scd2, Ndufa5, Plat, Junb, Zfand6, Manba, Agpat1, Purb, Mecom, Gpha2, Wls, L1cam, Etnk1, Cib1, Pmvk, Anp32e, Gdf15, Mettl3, Txnip, Med1, Gstm1, Rbis, Psmd12, S100a4, Kcnt1,
Zfp36l1, Hrg, Fabp1, Chst10, Slc31a2, Anpep, Ovca2, Ube2b, Acaa2, Cyp51, Ip6k1, Uqcrh, Mag, Trappc2, Brd2, Id1, Fam120a, Atp6v1h, Gclm, S100a1, Ndufs7, Rgs2, Cnn3, Acsl1, Id2,
Calb1, Rpl21, Zfp36l2, Gem, Wbp2, Mrps5, Tmem50a, Umod, Klf4, Aadat, Pabir1, Dpp7, Sccpdh, Herpud1, Sult1e1, Epcam, Stat3, Rps10, Fasn, Cdh1, Dlc1, Slc6a18, Laptm4b, Ccn2, Ripk4,
Jun, Ndufa3, Eef2, Haus7, Egr2, Smagp, Tm9sf1, Ubl3, Creg1, Clcnka, Btg2, Cpt1a, Atf3, Glod5, Hk1, Alb, Acadvl, Prpsap2, Cdkn1a, Psme1, Pnrc1, Smad5, Ankrd13c, Arf5, Agrn,
Gnptg, Serbp1, Akr1b1, Slco4a1, Nlgn2, Zfc3h1, Usp2, RGD1565157, Anxa1, Hprt1, Cpt1b, Idi1, Ctbp1, Psma6, Id3, Coa5, Rin2, S100a16, Sars1, Farsb, Acss2, Rps15, Cryab, Rps6, Rab17,
Txndc12, Tacr1, Espn, Kifc1, Itm2c, Cyp2c6, Spp1, Ghdc, Vegfa, Plagl1, Egr1, Ehhadh, Immt, Rps19, Eps8, Ivns1abp, Cxcl10, Psmd4, Slc38a3, Khk, Use1, Mrps35, Ier2, S100b, Psmc2,
Hipk1, Oplah, Gnb1, Gsta2, Popdc2, Tsc22d3, H1f0, Septin4, Slc22a2, Xylb, Atp1b1, B3GNT1, Klf6, Fbl, Me1, Crem, Eif3g, Tmem256, Ppp1cb, Rpl32, Ahcy, Kcna2, Slc25a30, Tpt1, Slc25a25,
Cnot2, Nudt4, Ppp2cb, Mapk6, Map4k3, Bach1, Akr1b15, Ppargc1a, Cops4, Cebpd, Dusp5, Coq7, Acsl3, Hspa8, Hand1, Acsl4, Odc1, Emc3, Abtb2, Rps8, Thada, Irf2bpl, Pecr, Dusp2, Pyroxd2,
Vps51, Sar1b, Rps3a, Rps17, Gars1, Cdv3l1, Tsc22d1, Hp, Gadd45a, Pgap6, Inhbe, Bckdhb, Adamts1, Mfn2, Mbd3, Slc38a2, Macrod1, Dsp, Bsnd, Rnpep, Rraga, Pck1, Rfwd3, Apoc1, Slc22a12,
Prdx2, Pth2r, Ctsh, Rps20, Adora3, Tuba1b, Mrps7, Fos, Zfp36, Ermp1, Upb1, Rrp7a, Depp1, Myh9, Rpl6

Down-regulated or lower (310):
Abcf2, Abhd17c, Acat1, Acsm2, Actr10, Acy1, Adi1, Afg1l, Auh, Agtrap, Agxt2, Aifm1, Ak2, Ak3, Akr1a1, Aldh6a1, Apcs, Apoe, Aspa, Atp5f1a, Atp5f1c, Atp5f1d, Atp5mc1, Atp5mc2, Atp5mc3,
Atp5pb, Atp5po, Atp6v0e2, Atrnl1, Bdh2, Bkgd, Bmal1, C13h1orf115, Calm3, Calml4, Camk2n1, Ccs, Cd48, Cd63, Cd74, Cdkn2c, Cela1, Cept1, Ces1c, Ces1e, Cfl1, Cltc, Cltrn, Cmbl, Cmpk1,
Cndp1, Col4a5, Commd8, Commd9, Comt, Cops6, Copz1, Cox5a, Cox7a2l, Cpq, Crtap, Crym, Ctnnal1, Cwc27, Cx3cl1, Cxcl12, Cxxc5, Cycs, Dao, Dcn, Dctn5, Dcxr, Ddc, Defb1, Degs1,
Dgkg, Dhrs1, Dio1, Dnpep, Dpp4, Dram2, Dstn, Dusp7, Dynll2, Echdc2, Echs1, Efr3a, Ehd1, Eif4g2, Eif5b-ps1, Emc10, Emc2, Enpep, Ephx2, Erlin1, Esd, Ethe1, Ezr, Fahd1, Fahd2a,
Fbln5, Fbp1, Fbxw5, Fh, Fmo1, Fn3k, Folr1, Fth1, Fuom, G6pc1, Gabarap, Gal, Galnt11, Gatm, Gclc, Gdi2, Ggh, Glb1, Glmp, Glul, Gpx3, Grhpr, Gspt1, Gsta3, Gucy1b2,
Hadh, Hadhb, Hao2, Hexa, Hibadh, Hnrnpm, Hsbp1, Htra1, Iah1, Igfbp5, Igsf11, Ing4, Kdelr2, Kiaa1191, Pnp, Kmo, Krt7, Lactb2, Lamp1, Lamp2, Ldhd, LOC302085, LOC690109, Lrp2, Lrpap1,
Ltap1, Ltbp4, Maf, Map3k12, Marcks, Mat2b, Mccc1, Mgat4b, Mgst1, Micos10, Mpc1, Mpnd, Mrfap1, Mrpl11, Mrpl15, Mrpl43, Mrpl53, Mrps12, Mrps25, Msrb1, Mtarc2, Mtch2, Mtmr11, Mtmr6, Mxd4,
Nat8f3, Ncbp1, Ndfip1, Ndrg1, Ndufa10l1, Ndufb5, Nedd4, Nedd8, Nit1, Nit2, Nlrp6, Nme2, Nme3, Nrep, Nt5e, Nudt16l1, Nudt7, Olfml1, Osgin1, Pacc1, Pah, Park7, Parp16, Pbld1, Pcbp1,
Pccb, Pdrg1, Perp, Pgam1, Pgcka1, Pgk1, Pgrmc1, Phb2, Plac8, Plbd2, Plekhb2, Plpbp, Pmpca, Pold4, Pon2, Prc1, Prdx1, Proc, Prodh2, Prxl2b, Psmd2, Psph, Ptcd3, Ptpn11, Pttg1ip,
Rab11a, Rab11fip3, Rab29, Rab5if, Ranbp1, Rbp1, Rexo2, RGD1564906, RGD1565889, Rhoc, Rida, Rpl10a, Rpl12, Rpl23, Rpsa, RT1-Da, Sae1, Sc5d, Scnm1, Sdcbp, Sdhb, Sdhd, Selenof, Selenop, Sephs1,
Sephs2, Sfrp2, Shmt2, Slc16a1, Slc22a1, Slc22a18, Slc22a5, Slc25a3, Slc25a45, Slc25a52, Slc37a4, Slc3a1, Slc3a2, Slc44a4, Slc4a4, Slc6a8, Slc7a7, Snrpb, Snx2, Snx5, Snx6, Sod1, Sod2, Sparc, Spp2,
Sptbn1, Ssr2, Stmn1, Sult1c2a, Sumo3, Sypl1, Tagln2, Tgm2, Tgoln2, Thnsl2, Timm13, Timm17a, Tmed2, Tmem147, Tmem14c, Tmem176a, Tmem183a, Tmem223, Tmlhe, Tnfsf13, Tns1, Tpp1, Tram1, Trim35, Tst,
Tubb4b, Txn1, Txndc15, Uck1, Uqcrc2, Vdac3, Vkorc1, Vps29, Washc3, Wsb2
